Gene list: AC-31-AY35_0.01uM
Species: Homo sapiens
Database: Harmonizome dataset NIBR DRUG-seq U2OS MoA Box Gene Expression Profiles
Description: Dose=0.01uM, 1,2-Ethanedione, 1,2-bis(4-chlorophenyl)-, Carboxylesterase Inhibitors targeting CES1, CES2, CES3, CES1P1, CES5A (Novartis, 18946)
Link: https://pubchem.ncbi.nlm.nih.gov/compound/18946
Set type: drug perturbation
Association: gene-drug perturbation associations by differential expression of gene following drug perturbation
Measurement: gene expression by RNA-seq

Decreased expression (3):
ZNF740, MAGED1, RBPJ
